MAPK14_knockout_14_GDS2693
Homo sapiens, Harmonizome dataset GEO Signatures of Differentially Expressed Genes for Kinase Perturbations

Study: GDS2693
Link: http://www.ncbi.nlm.nih.gov/geo/query/acc.cgi?acc=GDS2693
Set type: kinase perturbation
Association: gene-kinase associations by differential expression of gene following perturbation of kinase
Measurement: gene expression by microarray

Increased expression (300):
KGD4, UBASH3A, MFSD12, RBIS, PARK7, MRPS24, CDADC1, ARL8A, IQSEC1, PANK4, IGF2BP3, RPL26, CPD, ZNF692, DDX3Y, ZNF778, SRP68, INTS5, RPA3, MYF5, ARMH4, PMS2, TRAF5, CREB1, ZNF8,
RERE, MTO1, ANKIB1, CLNS1A, BIVM, NUDC, ASB1, ING5, C1QBP, THAP1, TRIM21, STAT2, ARMC9, CASP3, CCT5, TMA7, GALK2, DHX32, STX1A, M6PR, LIG3, NBN, NPR3, WIPF1, TPD52L2,
TRIM25, HSPA9, AKAP13, TMEM11, METTL26, COA3, NPHP1, CENPP, PMPCA, PDCD2L, IARS2, DTYMK, KIDINS220, HHEX, MRE11, SOD2, FUNDC1, VPS35L, MOSMO, UNC50, XPR1, DUSP8, GLO1, TMED8, DGUOK,
SRPK2, TATDN1, TMPRSS2, PLIN3, ANKRD10, MBNL2, RAP1A, TRAM1, CASP7, RNF14, ALDH18A1, SIGIRR, GADD45G, MAPK9, SETD5, MRPL49, SELENOH, DYNLT3, CFAP410, BTF3L4, FTSJ1, RPL12, TMED9, MUSK, GLB1,
DCTN6, RDH11, SART3, DPM1, UQCR11, INTU, GCSH, H2AZ1, KLF6, TARS3, CD81, WASHC1, ERCC4, RPS19, PRPS2, ARHGDIG, RTN3, REX1BD, CPT1A, VDAC2, HSPA4L, OCLN, FLOT1, DYNLRB1, INPP5K,
ANKRD6, MRPL1, HLA-A, NDUFA6, SCYL2, URI1, GRHPR, MDH1, ACAD9, GTF3A, CCT7, RPL13A, HSDL1, RPL23, ATRAID, NDUFA9, PTGER3, LAMTOR2, FABP5, PTK2B, TBC1D19, ZNF638, CNOT8, NUDT16L1, PARP2,
TMEM41A, FKBP10, CUTA, EXOC7, ATAT1, CD2BP2, ATP5MC3, GREB1, RPS8, GNL2, CSTF2, NUBP2, CFAP300, IARS1, PIGU, MRPL15, COX5A, RPS7, ZBTB24, C5orf63, FRMPD1, IL6ST, SAV1, CABP4, PPDPF,
ELP1, RBBP7, SEPTIN9, CROT, WDFY3, CCNT2, FNDC4, RRAS2, TIFA, KYAT1, HEATR5B, WNT3, FAM174A, IGIP, LCMT1, PLP2, POGLUT2, PFKFB4, UEVLD, RIMKLB, H2BC7, SLC9A6, PDRG1, DUSP7, SPIN1,
ACTG1, EIF5A, RBSN, KPNA3, TGFB1I1, CFAP119, COX10, GTF2F1, DHX30, AKAP8, NDUFAF3, TRMT10B, HAGHL, TOPORS, TSPAN2, PWP1, SLC25A11, FBXO16, SND1, PSMB4, CMTM3, SLC7A4, PRDX6, RNF135, VPS26B,
RPS17, IMMT, MRPS18A, COQ7, FDX1, FKBP3, CAPN10, CNOT6L, NUCLEOLIN, PSAT1, RPL6, POFUT4, IER2, TTLL9, SUSD1, SEC24B, RAB2A, TSLIG3B, UNC119, RPL10A, GADD45A, POLK, ACYP1, PIP4P2, ZCCHC4,
SELENOI, ATP5PD, PCID2, CDK13, TECPR2, RPL21, NDUFA8, CAVIN2, CETN2, EDEM3, GPR155, YWHAQ, FAHD2B, HCN2, CYC1, RPL13, NDC1, DCPH1, YWHAH, ERP44, HS6ST2, FASTKD4, EFCAB14, PSAP, MRPS5,
PRMT9, MAP2K4, SIAE, MLX, NAP1L4, FSCN1, SYNJ2, AKAP19, FBXO45, CSNK1G1, RUNX1, EPAS1, FANCG, TKT, ICAM2, PNN, EEIG2, TOMM40L, NRARP, NSMCE4A, MATCAP2, GNA11, ACOT2, GFPT2, RPL28

Decreased expression (300):
SLC25A39 CLEC4E CFAP251 MAST2 SKIL TMEM270 GPR158 ARF5 GFRA4 PRM3 BCAR3 LRRC15 DND1 UBE2F SYTL4 CIART RAP1GAP CDC42SE1 NAP1L1 KDR CLK3 UIMC1 PHF21A ULK1 CENPE
TEKT3 EIF2S3 S100A16 NLGN2 LYPD6 CHFR ATP8B2 CENPQ MARCHF5 FMO2 KCNG2 RRAGD LDLRAD4 TOP1 REEP3 RAD18 CASQ1 UNC93B1 NPAS2 CLDN2 HAL TYR ZDHHC12 GCNT3 TLK2
CELSR2 LIN52 SEC62 SLC51B PTCHD4 ATXN7L3 RACGAP1 PITX3 TRAIP GALNT6 TSR3 DNAAF9 CTRC ALPP CREBRF ZNF341 SLC11A1 KDM5C CKM PCBP2 AMIGO2 RNF139 SLC9D1 CERS5 ODF1
PSMD13 FAM111A FHL2 TMIE ATP6V1F ERN1 RNF24 ATG9A FANCC GSK3B RAB39B PKMYT1 CADM2 KCNA4 TRAM2 SERPINA3 HCST PAM16 NFAT5 FUT9 LARP4B DNAJB4 KDM6A CD247 SYNE2
ZC3H10 CNTD1 LYST SLC22A1 TMEM167B NCBP3 RALYL GCNT2 PLA2G4C RMP64 IPCEF1 SPG7 HTR3B ZNF354A KIF5A PLXNB3 GARIN5A TXNRD2 CHIA PLEKHA4 TMX1 PBX3 TMEM210 TMEM80 RAD51AP1
RGS3 IKBKG METRNL ANXA7 PPP6R2 CCP110 SNAP25 PROM2 RCC1 PIGQ CRLF3 PDPK1 RABEPK C19orf38 FRS2 GAS7 EIF2AK1 USP19 RHOC LOC102723475 BNC2 VPS37A IL18 DMP1 CTNND1
YIPF7 ELL2 CCDC82 LRRC66 ZNF667 EMX2 LGMN KANSL2 SYNGR2 POLR2I ALDH7A1 NFE2 CASKIN2 NYX TIPIN WNK4 SPINK4 CCSAP KCTD8 ATP6AP1 LHB SAA2-SAA4 DIDO1 MEMO1 PIF1
CPLX2 SCN3A GNRHR NUDT9 UBN2 APCDD1 ERLEC1 PAK1IP1 TMCC2 ST6GALNAC2 NKD2 HOXC8 PACSIN3 SMG5 NFKBIB SHOX2 TALDO1 RRM2 EMP1 GMNN GLT8D2 ITM2C LIME1 CCDC124 TINAGL1
SEMA6A KCMF1 RABGGTB KRT14 ING3 NAA20 LRRC4C POLR1H ARFGAP2 UCKL1 GLB1L3 ASF1B KCNJ16 NCAPG FOXO3 MMS22L LRMDA TRABD MYO7B PYROXD1 C6orf89 MEOX2 RBMX2 SMCO2 FBXO5
RARS2 PRG3 TEX264 SHF HGS S100A13 ZNF784 IL4R ATP10B SERTAD1 PAX6 ZNF318 RNF7 NAGA CD36 CDK2 FBXO32 BLNK LETM1 RRP7A PBXIP1 BET1L RAB3IL1 TARBP2 ZFP92
IP6K1 PTK2 MYBPHL ZNF605 HOXA10 ASB2 CCL22 AEBP1 SDAD1 KIF26A TMEM201 RNF34 TMEM183A CHST10 GMEB2 LRRTM2 SRRT ENTPD1 DUSP10 CCDC172 SLC16A6 KCNH5 SCML4 PAQR4 STRADA
GAPVD1 GPR101 FUCA2 GADL1 PRF1 BTG2 TFDP2 HOXA7 RBP7 PTP4A3 TMEFF1 DENND1C MICALL1 TIAL1 ATG4D UTP3 GRK2 GATA1 ISCA2 CLXN CTSB PRR14L PAFAH1B1 PBDC1 SACK1F
